Gene set: CPC013 MCF7 6H-vorinostat-10.0
Species: Homo sapiens
Database: Enrichr library LINCS L1000 Chem Pert
Set type: genes differentially expressed after treatment with a drug or compound
Resource: https://clue.io/

Up-regulated or higher (171):
C10orf95, JAG2, DKK3, FKBP3, WWC2, FBXO24, EIF2B3, BAX, ACADL, PPIG, TBC1D1, RASA1, IKBKB, CLASP2, C1QB, PATJ, EN2, NEU2, ACTN2, CHD5, ATF2, BCL7C, POU3F2, ANGPTL2, ATP6V0A1,
EIF2D, PLPBP, C9orf40, RELB, CAPN10, GHR, ABCC3, CXCL11, CCND2, DYRK2, AKR1C2, EPS8L1, IDS, OGFRL1, TBC1D9B, ENSA, ANK2, C2CD2L, KAT2B, NFIB, CYP2A6, APAF1, COCH, KRT10, ABR,
ID4, TEDC2, C6orf120, DHRS12, DMTN, GRK6, HMGXB4, CACNA1D, AURKA, PTPRC, PPP6R1, ADCYAP1, GADD45A, TAF9B, CEP68, CA5BP1, CNPPD1, NRXN2, IDUA, MAP2K5, ETV2, RAB3GAP2, CCDC144A, PRKCQ, PAGR1,
H2AX, TANC2, PLS1, DLGAP1, CRISP1, CCNA2, BIRC2, MXI1, GOLGA1, CAPN1, CLU, HIGD1B, VWA7, NAXD, CTBP1, GNAI3, CA12, F10, DAPK1, ARHGAP28, DPM2, HSPH1, SPIDR, KIR3DL1, APEH,
DUSP22, ADCK2, AP1S1, CD3E, COPS7B, ALG12, ATXN2L, NPTN, CYP2E1, SLC17A7, IGFBP1, PRPF18, STUM, ATP6V0A2, NSG2, DICER1, NOP14-AS1, CDKN2A, ALAS1, COPS8, CCNA1, BICC1, CREG1, MELK, CRH,
AMHR2, LIMCH1, DUSP1, DR1, ZXDB, APOF, AHCYL2, CPNE6, ACO2, RAB2A, ARHGAP6, PACSIN3, AMDHD2, ALDH3A2, BABAM2, ELP4, FOSL2, MIA2, KIF15, DBH, GALR2, DDX52, CTSS, CCKBR, ACTL7A,
CASQ2, FRS2, BEST2, TCP11L1, ANKRA2, KAT8, COL18A1, GTF2H3, SDHAF3, DST, BNIP3, MPIG6B, VCAM1, CEP72, BAP1, ITGB4, CFH, RENBP, FCGR2C, PROS1, C1QA

Down-regulated or lower (147):
AASDHPPT ABHD17A ABHD2 ABHD4 ABLIM1 ACO2 ACTR2 ACTR5 ADAM12 ADCY2 ADGRB1 ADM AGK ALDOC ALX3 AP1M2 APC2 ARAP2 ARHGAP25 ARHGAP32 ARID4B ARL1 ASAH1 ASGR1 ASMT
ATG9A ATP2A3 ATP2C1 ATP6V1D ATP9A B3GALT1 B3GNT1 BAHCC1 BAHD1 BCR BECN1 BGN CACNA1I CALM1 CASP3 CCDC25 CCHCR1 CCNB2 CD3G CD4 CD84 CDK5RAP3 CEP57 CGGBP1 CHD3
CISD1 CLIC3 CMKLR1 CNN3 COL6A1 CREB3L1 CROCC CSPG5 DAXX DBP DDT DIP2C DMAC2L DNAH17 DNAI2 DNAJC4 DNASE1L1 DPH5 DPP6 DSCC1 DSP EDA EIF4A1 ELK4 EPHA3
ERAP1 FAM13A FBLN2 FBXO11 FGFR2 FKBP1A FN1 GABRQ GABRR2 GNG11 GNPAT GNPDA1 GOSR2 GPR161 H2AC16 HADHA HFE HIF1AN HLA-DMA HLA-DRA HLF HLTF HMG20B HOOK1 HRC
HS3ST3A1 IFNA2 JMJD6 KBTBD2 KCND3 KXD1 LINC01565 LOC100170939 LRP10 LYRM1 METRN METTL4 MNAT1 MOG MYO1F NALF2 NOC2L NOSIP NQO2 NUP214 NUSAP1 OPLAH OXA1L P3H2 PCM1
PDE4DIP PRR15L RAB3GAP1 RAC2 RFC2 RFX5 RPAP1 SESN1 SMNDC1 TCERG1 TIAM1 TIMM9 TMCO1 TRAPPC6A TSPAN3 TSPAN4 TUBB6 UBE2L6 USP14 ZNF79 ZNHIT6 ZSCAN12
